Organism: Homo sapiens
Source: Harmonizome dataset CMAP Signatures of Differentially Expressed Genes for Small Molecules
Set type: small molecule perturbation
Association: gene-small molecule associations by differential expression of gene following small molecule perturbation
Measurement: gene expression by microarray

Increased expression (97):
ABCD4, ABLIM3, ADH1B, AGRP, APOC4, ATP10B, BCAM, BTN3A3, CAMSAP1, CCL27, CD72, CHGA, CHRNA10, COL9A3, CSNK1G1, CST2, CTAG2, CTSS, CYLD, CYP17A1, CYP4F11, DCLK2, DGCR5, DNAAF1, DPEP2,
FARP2, FASLG, FBN1, FCAR, FGF4, GABBR2, GPR15, GREB1L, GRM3, H2BC14, HFE, HNMT, HOXA2, HP, HSD17B14, HTR6, ICOSLG, IL17A, IL2, IMPG2, ITGA4, KCND3, KCNS1, KDM5B, KIR2DL4,
KLF13, LAMA2, LDB3, LEFTY1, LMF2, MAPK11, MLNR, MTCP1, MTMR7, MYOF, MYOG, NF1, NPC1, NTRK3, OCA2, OSBPL10, PAX8, PCSK6, PEX3, PLXNC1, POFUT1, POSTN, PRTN3, PTN, PTPRB,
RAB35, RAB3GAP2, RGS12, SAPCD1, SLC12A3, SLC1A7, SLC48A1, SLC6A6, SPINT3, SUGP1, SULT1C2, SYK, SYNJ2, TAFAZZIN, TBX2, TMEM59L, TNFRSF10B, TTC38, TYMP, USP22, VCAN, ZNF609

Decreased expression (97):
PTK6, PYCR3, MMP15, AAAS, BCORL1, ARID3B, ZNHIT2, TOE1, PTPN9, LINC00339, BBS10, ACTR8, MLF2, SREBF1, C5, GMPPA, SLC75A1, MEFV, SMPD2, HTR1E, ZNF675, TRIM25, AKAP12, MRPL23, OGDH,
FUZ, STK16, LY6G5C, ZNF696, FSD1, ZSCAN26, ATP13A2, F3, MAP3K6, AR, SLC35F6, TKFC, BAGE, RFNG, MAGI1, GTF2H4, KCTD20, PACS1, FOXRED2, ZNF552, NFKBIE, MAP3K8, ANTKMT, ACTL8, CLUHP3,
CLCN5, BCL11B, LPXN, FGGY, GTF3C5, PARD6A, ADORA2B, VAX2, S100A6, RAB5B, CYP1A1, DAPP1, GNAI2, SH2D4A, IRF9, SLC17A5, NPDC1, UNC119, CNKSR1, NEK11, LGALS3BP, RRP9, ADCY6, ADAM15, ASB6,
CD302, ATAD3A, ZFP30, MYO1E, PLA2G15, GNB1L, CAPG, CBX7, ECI1, GOLM1, SGTA, FKBP5, C11orf68, NT5C, MRPL52, SPINK4, LCP1, TMEM134, PMM1, OLFML2A, H2BC4, CDK3

Set: cyproterone-3545
